# Levisoprenaline

Organism: Homo sapiens
Source: Enrichr library LINCS L1000 Chem Pert Consensus Sigs
Set type: genes differentially expressed after treatment with a drug or compound
Resource: https://maayanlab.cloud/sigcom-lincs/#/Download

Up-regulated or higher (246):
ABCC2, ACE2, ACP5, ADGRG6, ADM, AFP, AHR, AIM2, AKR1B1, AKR1B10, AKR1C3, ALCAM, ALDH1A1, ALDH1A2, ANG, APOA1, APOB, AQP3, ARF6, ARHGAP6, ARHGDIB, ARHGEF3, ASGR1, BHLHE41, BID,
BRD7, CASP10, CAV1, CCL2, CCNB1, CCR2, CD14, CD38, CD93, CD99, CDC42, CEACAM5, CEACAM6, CES2, CES3, CFAP20, CH25H, CHI3L2, CHRDL1, CITED1, CLCA4, CLIC4, COBL, COL4A6, COLEC12,
CPM, CPS1, CRK, CTSE, CTSH, CUL4B, DEFB1, DEGS1, DERA, DHCR24, DHRS3, DHRS9, DIPK1A, DLK1, DPP4, DSG2, DSG3, DUOX2, EFNA1, EGR2, EMP3, EPB41L2, F2RL1, FA2H, FABP1,
FBXO21, FCER1A, FCGBP, FCGR2A, FGF13, FGL2, FMO1, FMO5, FN1, FOLR1, FRZB, GABRE, GALC, GCNT3, GIMAP6, GLRX, GNAI1, GPC3, GPRC5A, GSDME, HHEX, HK2, HOXC6, HOXD1, HSD17B2,
IARS2, IFI16, IFIT1, IGF2BP3, IGFBP6, IL6R, IL6ST, IL7R, INAVA, IQGAP2, ITGA4, ITGA6, ITM2A, ITPRID2, JCHAIN, JPT1, KANK1, KAZN, KLHDC2, KLK6, KRT15, KYNU, LAT2, LDLRAP1, LGALS2,
LIMA1, LIMCH1, LMNB1, LMO2, LPAR6, LY6D, LY6E, LY96, LYZ, MAGEA12, MAGEA3, MAGEA6, MAGEB2, MAGEH1, MALL, MAOA, MAP7, MATN2, ME2, MELK, MGAT2, MGP, MNDA, MTUS1, MYOF,
MZB1, NDNF, NELL2, NFKBIB, NHERF1, NID2, NKX2-2, NKX3-1, NOL3, NR3C1, NUCKS1, OLFM4, OPHN1, P2RX5, P3H2, PALLD, PCNA, PDZK1, PDZK1IP1, PEG3, PFKP, PIP, PLA2G2A, PLAAT1, PLAAT4,
PLAC8, PLBD1, PLCL1, PLK2, PLPPR1, PNMA8A, PON3, POU2AF1, PPP2R5A, PROM1, PRRG1, PTGER4, PTGS2, PTTG1, RAD23B, RBM34, RCAN2, RETREG1, RGS10, RGS5, RHOH, RNASE6, RNF130, RNPEP, RPS4Y1,
RTN1, S100A7, SALL1, SCD5, SCGB1D2, SERPINB9, SERPINE2, SFRP1, SGCB, SGK1, SLC3A1, SLC7A7, SLPI, SNUPN, SNX10, SORD, SPATS2L, ST18, STEAP1, SVIL, TBC1D31, TBL2, TDRD7, TFPI, TGFA,
TGFBR3, TIMM9, TLK2, TM4SF1, TMEM255A, TNFRSF17, TNFSF10, TOMM34, TPK1, TREM2, TRIM29, TSPAN8, TUBB2A, TYMS, UBQLN2, UGT2B28, UGT8, VAMP8, VIM, VNN1, VPS28

Down-regulated or lower (246):
ING3 L1TD1 CLU KRT14 MMP19 ACTA1 PLEKHB1 TNNC2 FGF4 JUNB NANOG DSP FADS3 TMEM50B MGLL KCTD3 EFNB2 TSC22D1 PCMTD2 NDUFA5 KDM5D MT1X TESC ALDH4A1 RTN2
MT1M IDS JRKL CD9 DVL3 MYL1 GALNT6 CKM CST7 IFI27 DMXL2 CPA3 NME7 GATA3 P4HB ARMCX2 F3 LYPLA1 BPIFA1 TLR4 ADAM19 PLTP DNAJA3 KIF1B ABCG1
CAVIN3 FEZ1 TNNT1 NAV2 ANKRD28 PAWR PSMG1 GZMK WASHC4 LPL BCL2A1 TTN FBN1 DMTF1 PCCA NTM PLPP3 MMP9 B4GALT5 SLC12A2 ATP2B1 SLC2A10 RUNX1 STAB1 TAGLN
COMP SYT1 VCAM1 TBC1D2B HOXA1 GRK2 IGFBP2 ACTL6A DACH1 KLHL41 DOCK4 GLUL THBS1 ASCL1 BIK FAP FGF9 IFRD1 TKTL1 COQ8A ATP13A3 ZNF267 DLGAP4 TFF3 CD36
PXDN LEFTY1 E2F8 NBEAL2 NPIPB3 SLC1A2 MYO1B WIPI1 BBOF1 IL1R1 LTB FASN HP ACLY SULF1 PPM1H CHEK1 ITGAV RABGGTB TCIM LSM1 SERF2 AKAP8L HIVEP1 ADAM12
MT1F AZU1 CRIP2 TMPRSS3 GRAMD2B THBS2 CADM1 IFITM1 FOXJ3 TBL1XR1 ABL1 PLOD3 ABCA1 ABI2 SERPINB2 TAGLN2 GOLGA8A DFFA CRLF1 ENO3 ST3GAL5 ZNF107 SIPA1L1 ETNPPL RPL10
COL11A1 NFATC3 INSIG1 ZNF91 NRCAM FLG MFAP2 LPIN1 IFT22 CLDN10 LRBA RPS6KA2 SIK1 AMIGO2 ALDH1A3 PABPC4 DLD ARL4C CNIH3 ZNF652 CHCHD7 BTG1 ADAM28 MICAL2 PER1
TSEN2 UBL3 AAMDC PLXNA1 SEMA4C TREM1 LTBP1 FAM3C MT1E ARPP19 ZMYM2 PPOX DNAJC12 RUBCNL FGFR1 TSPYL5 ADGRE1 IRS2 EIF5 DUSP2 HDGFL3 VPS72 CYB561 POLR2J TNC
NNMT TENM4 POSTN PSMD2 KRT5 ANKRD12 STC2 NOTCH2NLA MDK CEMIP DACT1 HAL AKAP11 AK1 APPBP2 WASHC5 MT1G PIK3R1 EREG RAB11FIP1 BST2 GGH THY1 MYBPC1 IFNAR1
OLFML2B SLC25A1 AKAP9 LUC7L3 SPOCK1 MCCC1 CSF2RB QDPR PFKL TRPS1 ZNF395 SYBU GAA MOAP1 SLC26A2 PIK3C2A SS18L1 TM7SF2 CHN1 RIMBP2 OBSL1
